Gene set: LJP007 HT29 24H-sutent-3.33
Species: Homo sapiens
Database: Enrichr library LINCS L1000 Chem Pert
Set type: genes differentially expressed after treatment with a drug or compound
Resource: https://clue.io/

Up-regulated or higher (64):
TCF7L2, PDZK1IP1, ITM2A, WFDC2, ISLR, ITM2C, TOX3, GPR137B, CLDN10, IFITM1, DCN, PACSIN2, BZW2, MFAP5, LGR5, CHRDL1, CYP1B1, ALDH2, TRAPPC6A, SFRP4, RTN3, TSPO, FXYD3, CITED2, COL21A1,
LTBP3, JAG1, FCGBP, LCN2, RGS1, RNF187, IRS2, DDIT4, ALOX5AP, S100P, LMO4, COMP, TMC5, TCFL5, FBLN1, E2F2, CXCL12, DSE, SPON1, PHGDH, CFD, ASNS, GAS6, ERLIN2, SPINK1,
OLFML3, CLIC4, PCOLCE, C14orf132, ABCG2, IGFBP6, TST, CST3, GSTA4, AGR2, BASP1, PSAT1, CSTA, RAP1GAP

Down-regulated or lower (49):
- A2M (alpha-2-macroglobulin)
- ANP32E (acidic nuclear phosphoprotein 32 family member E)
- AUTS2 (activator of transcription and developmental regulator AUTS2)
- C6orf62 (chromosome 6 open reading frame 62)
- C7 (complement C7)
- CD24 (CD24 molecule)
- CDC42 (cell division cycle 42)
- CDC42EP3 (CDC42 effector protein 3)
- CSRP2 (cysteine and glycine rich protein 2)
- CXCL8 (C-X-C motif chemokine ligand 8)
- DDX10 (DEAD-box helicase 10)
- DPH2 (diphthamide biosynthesis 2)
- ELK3 (ETS transcription factor ELK3)
- EMP1 (epithelial membrane protein 1)
- EREG (epiregulin)
- FABP5 (fatty acid binding protein 5)
- FAM3C (FAM3 metabolism regulating signaling molecule C)
- FOSL1 (FOS like 1, AP-1 transcription factor subunit)
- GPR37 (G protein-coupled receptor 37)
- HK2 (hexokinase 2)
- IGFBP5 (insulin like growth factor binding protein 5)
- IGFBP7 (insulin like growth factor binding protein 7)
- IL13RA2 (interleukin 13 receptor subunit alpha 2)
- KCNJ16 (potassium inwardly rectifying channel subfamily J member 16)
- NES (nestin)
- NPTX1 (neuronal pentraxin 1)
- ODC1 (ornithine decarboxylase 1)
- PAICS (phosphoribosylaminoimidazole carboxylase and phosphoribosylaminoimidazolesuccinocarboxamide synthase)
- PCP4 (Purkinje cell protein 4)
- PDE8B (phosphodiesterase 8B)
- PEG10 (paternally expressed 10)
- PHLDA1 (pleckstrin homology like domain family A member 1)
- PLIN2 (perilipin 2)
- POSTN (periostin)
- RGS2 (regulator of G protein signaling 2)
- SCARB2 (scavenger receptor class B member 2)
- SDC2 (syndecan 2)
- SERPINA5 (serpin family A member 5)
- SHC1 (SHC adaptor protein 1)
- SLC16A3 (solute carrier family 16 member 3)
- SPARCL1 (SPARC like 1)
- STC1 (stanniocalcin 1)
- TACSTD2 (tumor associated calcium signal transducer 2)
- TGFB1 (transforming growth factor beta 1)
- THBS1 (thrombospondin 1)
- TM4SF1 (transmembrane 4 L six family member 1)
- TPM4 (tropomyosin 4)
- UTP3 (UTP3 small subunit processome component)
- ZBTB38 (zinc finger and BTB domain containing 38)
